# IQ1

Organism: Homo sapiens
Source: Enrichr library LINCS L1000 Chem Pert Consensus Sigs
Set type: genes differentially expressed after treatment with a drug or compound
Resource: https://maayanlab.cloud/sigcom-lincs/#/Download

Up-regulated or higher (243):
TNFAIP6, PDCD4, USP6NL, CDK5RAP3, A2M, HMG20B, DNAJB2, ZNF638, ABCA1, PDGFD, RNASET2, TAPBP, NCOA2, CDIPT, IRS1, FNBP1, COL3A1, RARRES1, SOD2, AUH, SREBF1, PTP4A3, TNFAIP2, KRT17, CLMN,
C3, ALDH6A1, EFNB3, TMT1A, MAST4, VTCN1, COL9A2, SOX4, SPINK1, VCAM1, PADI2, GPRC5B, SYT17, PRKRIP1, CTNND2, QPRT, DGKZ, IFITM1, SPATA20, DAPK1, BRD8, PNMA8A, EIF5B, CYP26B1, ADD3,
MLLT3, OBSL1, EXOC1, SUV39H1, EFHC1, KLHDC10, CBX6, TAOK3, PLCE1, RABGAP1, KRT14, WDR19, SULT1A1, APOD, KLHDC2, KIF1B, SLC1A3, ABAT, MAPK13, HDAC6, TRIP6, DNAL4, SULT1C2, IQCK, LMO2,
PIK3C2B, BMI1, BTN3A2, IDO1, TAX1BP1, MECOM, LRRC17, GOLGA8A, RUNX3, ZNF277, DMXL2, EPHA3, CAMLG, SLC4A4, NCOA1, ZNF91, C1S, GABRP, PTCH1, SPARCL1, NDUFV1, BTN3A3, AKR1B10, RAB40B, ATP1A2,
TRAPPC3, CX3CR1, PPM1B, RERE, ZIC1, PTN, PTOV1, CP, IL32, ABLIM1, PILRB, LANCL1, MMP7, SLC35E2B, GLUL, CPSF1, HILPDA, REEP1, BEX3, NPTXR, ZMYND8, FCGBP, NINJ1, PLAAT3, COQ8A,
OLFML2A, RNF5, ZNF146, CAMK2N1, MAN2A1, RNF167, ARMCX6, YPEL5, INHBB, MCCC1, NCALD, KCNJ2, MT1F, PITX1, PTPRD, ASS1, CLIC3, DNAJC12, PLXDC1, MXRA5, PARN, HERC1, NRCAM, FXR1, OXLD1,
PDZD2, TNS3, FGFR3, CSDE1, MXRA8, JARID2, DHTKD1, C1R, IL1B, AKAP9, MOAP1, RGCC, TBC1D2B, VWA5A, ATP5MC2, LETMD1, OXA1L, FAM8A1, ERBB2, FAM169A, WDR13, RBM34, CBLB, HBP1, CRK,
CFDP1, NPIPA1, JAK1, NPRL2, E2F8, USP11, AKAP8L, TARBP1, LTA4H, BAD, GLG1, POLR2J, PBX1, GBP2, FOXJ3, SOBP, PIAS1, CDKN1C, NYNRIN, BTN3A1, KPNA6, NKX2-2, NDRG2, KRT23, BID,
CFH, BBX, YTHDC1, NR1H3, TRPM4, FRZB, PCMTD2, MYO6, VNN1, CD14, BIRC3, SLC2A10, DGLUCY, ORM1, DLD, PHIP, HLTF, USP47, CA2, TNFSF10, POLR2I, FAM117A, ALDH1A1, GBP1, CXCL5,
SPRED2, FOXO4, CXCL10, ITM2A, CFI, PLAAT4, EHHADH, DIO2, IFT122, TOMM20, POLR2B, MAPT, INTS8, CACNA1A, PIP4K2B, DMD, ZC3H4, CFB

Down-regulated or lower (245):
ACAT1, ACAT2, ACLY, ADAM19, ADAMTS1, ADIRF, ADORA2B, AHNAK2, AKAP12, AKT3, ALCAM, ALDH1A3, ALDH3A2, AMIGO2, ANPEP, ANXA1, APLP2, ATP1B3, AZGP1, BAG2, BANK1, BAZ1A, BTG3, C7, CALD1,
CALU, CARTPT, CASP7, CCL19, CCL21, CCN1, CCN2, CCR2, CD38, CD44, CD52, CD55, CD9, CDC20, CDC42EP3, CEMIP, CHORDC1, CKS1B, CNIH4, COLEC12, CORO1C, COTL1, CTSB, CTSC, CXCL12,
CYB5A, CYCS, CYTIP, DCPS, DCT, DEFB1, DEGS1, DERA, DES, DFFB, DHRS2, DLC1, DNASE1L1, DSG3, DSTN, DTL, DUSP4, DUSP5, DUSP6, ECM1, EDEM1, EMP1, EOGT, ETS2, FABP5,
FADS2, FAM3C, FAR2, FDX1, FHL1, FHL2, FILIP1L, FLNA, FOSL1, FSD1, GABPB1, GBE1, GCLM, GEM, GLIPR1, GLRX2, GNAS, GNG11, GOLT1B, GPA33, GPRC5A, GREM1, GSTP1, GULP1, HACD1,
HBB, HBEGF, HERPUD1, HLX, HMGB3, HMOX1, HOXB2, HOXB6, HOXC6, HPGD, HSPA6, HSPA8, ID1, IDH3A, IGFBP2, IGFBP6, IMPA2, IRAK1, IRS2, JMJD6, JPT1, KCNE4, KLF2, KRT18, L1CAM,
LAMP5, LAPTM4B, LIF, LIMA1, LOX, LRRC59, LY86, MAN1A1, MAP2K1, MCL1, MELK, MICAL1, MPO, MRPL33, MS4A3, MSLN, MSMO1, MTCH2, MYC, MYL9, NETO2, NFKBIB, NKX2-1, NME1, NQO1,
NR4A1, NSDHL, NT5E, ODC1, OLFM4, PAX5, PBX3, PCLAF, PCOLCE2, PCP4, PDGFC, PEA15, PERP, PFKP, PGAM1, PHLDA1, PHLDA2, PKM, PLAC8, PLIN2, PLN, PLS3, PRDX4, PRNP, PSAT1,
PSMA2, PSMA6, PXDC1, QPCT, RAB32, RAD23B, RAN, RBM7, RGS4, RHOB, RNH1, RRM2, S100A10, S100A8, SACS, SC5D, SDC2, SEC23A, SEMA3C, SERPINE1, SERPINE2, SFRP1, SFTPA2, SFTPB, SFTPC,
SHB, SHC1, SIAH2, SINHCAF, SLC19A2, SLC1A1, SLC20A1, SLC25A32, SLC2A3, SLC35F2, SLC43A3, SLC7A1, SNRPG, SPP1, SPRY2, SPTSSA, SRPX, STAC, STT3A, TAGLN2, TCL1A, TFF3, TFPI2, TGFA, TGFBR2,
THBS1, THBS2, TIMM8B, TLR4, TMEM158, TMEM43, TNC, TNFRSF10B, TPM1, TPM4, TUBB6, TXNDC9, TYMS, UPP1, VBP1, VDR, WSB2, XBP1, ZNF586, ZWINT
